Organism: Rattus norvegicus
Source: Enrichr library DrugMatrix
Set type: genes differentially expressed in rat or human cells and tissues after a compound
Resource: https://ntp.niehs.nih.gov/drugmatrix/

Up-regulated or higher (337):
Txndc12, Snw1, Rps5, Tbca, Arpc1a, Sec11a, Manf, Rps6, Anxa1, Kcna2, Thap4, Inmt, Cdk1, Slpi, Cyp2c6, Mtarc2, Ssna1, Tmem150a, Mtch2, Atp5f1a, Tgoln2, Lactb2, RGD1564906, Atp5mc1, Hspa8,
Krcc1, Palm2akap2, Npm1, Glul, Selenow, Sub1, Psma4, Chordc1, Dus1l, Ifrd1, Lcn2, Snrnp27, Baat, Stt3b, S100a9, Uqcrh, Cdv3l1, Ndufb11, Zfp36l1, Park7, Mrps5, Txn1, L3hypdh, Smim26, Fbxo9,
C1galt1c1, Cdo1, Dusp11, Gstp1, Immt, Rnase4, Lyz2, Bckdhb, Tnc, Tmem50a, Fos, Bbs2, Cltrn, Prdx4, Psme1, Apoa1, Auh, Naxe, Cr1l, Apoa2, Rpl35a, Nupr1, Nfe2l2, Xylb, Spp1,
Nme2, Rab11a, Ddc, Mrpl21, Chpt1, Atp5pb, Gda, Serpina3n, Slc25a4, Ndfip1, Kmo, Psma5, LOC690109, Acyp1, Glyatl2, Ccl2, Rps17, Gclm, Cib1, Amfr, Clns1a, Serpina10, Acaa1b, Smtnl2, Ciao2b,
Polr2g, Npc2, Trappc2, Decr1, Defb1, Ncbp1, Sult1c2a, Ndufa5, Hprt1, Fth1, Pop5, Apoc1, Rnaset2, Spp2, Pxmp2, Rps19, Rida, Dnajc15, Mgp, Ibsp, Yrdc, Selenof, Tmem11, Med21, Psmb3,
Eef1b2, Adtrp, Use1, Hdip1, Araf, Gnpnat1, Pnrc1, Ndufv2, Calml4, Snrpel1, Gadd45gip1, Rhoc, Btf3, Mrps35, Mdh2, Psat1, Rpl13a, Shmt2, Prdx2, Usp21, Hddc3, Nedd8, Txnip, Fmc1, Adamts1,
Cox7b, Mrps30, Kdelr2, Atp6v1f, Atp5f1c, Eif3h, Ccl6, Mgmt, Rps3a, S100a4, G0s2, Etfb, Plpbp, Ivns1abp, Acaa2, Ugp2, Dpp7, Klf6, Mrpl43, Hspa5, Smad5, Rpl23, Mrpl41, Idi1, Nudt7,
Tmem256, Slc7a12, Rps8, Apoe, Ptcd3, Snrpb, Purb, Irf2bpl, Rpl32, Hif1a, Tpd52l2, St3gal6, Commd6, Cstb, Asic3, Mrps33, Pabir1, Gsta3, Ctsl, Vmp1, Slc22a1, Mrpl15, Bola1, Washc3, Smc3,
Umod, Clpx, Tceal8, Tmem252, Dnaja2, Sctr, Fam162a, Hypk, Gsta2, Retreg1, Tyrobp, Pgcka1, Rpl21, Tmem205, Sorbs1, RGD1565157, Trpm7, Zfp36, Lamtor2, Btg2, Lyplal1, Mrps7, Comt, Plaat3, Ezr,
Ephx1, Mob4, Kmt2b, Timm10, Cmbl, S100a16, Fam120a, Fcgrt, Rpsa, C1h11orf58, Id2, Gadd45a, Rarres2, Cyp51, Grpel1, Vps29, Fabp1, Rps11, Pfdn5, Urod, RGD1565889, Dcn, Sod1, Ldha, Hsd17b10,
Lage3, Rbm39, Ltap1, Polr2f, Mmp14, Ppp2cb, Pdcd2, Arf4, Erlin1, Clta, Fgf9, Ndufs6, Tceal9, Gchfr, Zfp746, Orm1, Eif4a1, Selenoh, Tpt1, Ran, Hadh, Pck1, Psmb4, Wfdc2, Churc1,
Rbbp7, Coq3, Son, Slc25a45, Apcs, Ndufb7, Glrx3, Ankrd13c, Cct2, Rpl39, Klk1b3, Skic8, Hspe1, Ndufa3, Cebpd, Mrpl28, Cnn3, Cox14, Rbis, Rps10, Sox18, Gc, Rbp1, Ndufs2, Akr7a3,
Eif2s2, Pkd2, Atp5mf, Nsa2, Tagln2, Src, Rab5if, Farsb, Arl8b, Stmn1, Mrpl32, Hp, Cp, Nprl2, Psmd6, Calm2, Luc7l2, C5h1orf210, Serpina3c, Eif4e, Ndufb5, Cyb5a, Hmgb1, Cdc42, Tsc22d1,
Cdc50a, Depp1, Ldhal1, Acta2, Mat2b, Rps20, Il33, Ndufb8, Gpx8, Tprkb, Tmem14c, Alb

Down-regulated or lower (263):
Gdi2, Psma6, Galnt11, Slc48a1, Get4, Tmem50b, Sdhd, Pkig, Gpx3, Shb, H1f0, Acsl4, Cisd1, Pah, Cmpk1, Acsm2, Coa5, Plbd2, Sf3b2, Cnpy3, Cops6, Rnpep, Manba, Gatm, Slc19a1,
Crat, Dpp4, Ppp1cc, Scoc, Snx3, Ctdsp1, Pbld1, Ermp1, Gucy1b2, Espn, Samm50, Cpq, Degs1, Ephx2, Trpc4ap, Rab29, Nap1l4, Sptbn1, Slc45a3, Mpc1, Hnmt, Upb1, Maf1, Vdac2, Fam98a,
Nit1, Timm13, Crtap, Etnk1, Srsf5, Abhd17c, Anpep, Dhtkd1, Micos10, Rpl10, Hmgn1, Cox5a, Pccb, Oxa1l, Oplah, Emc10, Hbs1l, Rnf128, Lrp2, Septin4, Fads1, Tubb4b, Folr1, Myh9, Gclc,
Acy1, Lrpap1, Epcam, Sar1b, Nnt, Ak3, Selenbp1, Wdr83os, Slco1a1, Tspan3, Fbp1, Ndufs7, Sdhb, Atp5mc2, Psmd2, Nedd4, Dst, Sumo3, Cxxc5, Pgam1, Msrb1, Lamp1, Nudt4, Hsd11b2, Mrpl16,
Pgk1, Acads, Acadm, Khk, P4hb, Adora3, Prr14l, Cbs, Cisd3, Fxyd2, Acss2, Fam91a1, Tacr1, Ggh, Cfl1, Glod5, Bnip3l, Retsat, Tprg1l, Imp3, Mbd3, Nlgn2, Acadl, Dusp3, Rap1gap,
Ctbp1, Pgrmc1, Tuba1b, Tns1, Fmo1, Btbd1, Kgd4, Kiaa1191, Ahcy, Rnf10, Cpeb4, RT1-Da, Aspg, Uqcrc2, Hipk1, Slc25a30, Bckdk, Tff3, Sec24b, Cotl1, Dstn, Tmlhe, Bsg, Anp32a, Dek,
Rpl12, Copb2, Anapc5, Laptm4b, Wbp2, Cul3, Dnpep, Nherf1, Slc22a12, Plekhb2, Pecr, LOC685548, Phb2, Hao2, LOC103690178, Plcg1, Haao, Serf2, Gstt3, Entpd4, Agxt2, Popdc2, Tbc1d14, Mesd, Sesn1,
C13h1orf115, Dcxr, Slc22a18, Bkgd, C17h6orf62-ps1, Atp5f1d, Stmp1, Slc25a10, Pnpla2, Selenop, Rnf5, Canx, Gamt, Dio1, Copa, Taldo1, Mmp2, Atp6v1a, Gabarap, Sparc, Rps15, Cycs, Slc22a2, Git2, Clp1,
RGD1561181, Btbd2, Atp5mc3, Banf1, Ppp2r1b, Trim28, Ltbp4, Fibp, Rhot1, Slc6a18, Slc3a1, Smpd1, Rexo4, Abhd14a, Grhpr, Me1, Sypl1, Wdr18, Calb1, Hdac6, Anp32e, Tln1, Iah1, Mtmr6, Pdcd6ip,
Ccdc47, Dmgdh, Inhbe, Fbln5, Atrnl1, Hacl1, G6pc1, Ndrg1, Tst, Osgin1, Napg, Tnfsf13, Eps8l2, Idh3g, Pyroxd2, Trap1, Slc37a4, PTHR1, Cyp2e1, Mpnd, Slc25a3, Akr1a1, Igfbp5, Prph, Ap2m1,
Fmo3, Tsen34, Ppp1r1a, Eif4g2, Haus4, Slc6a8, Abhd14b, Tmbim6, Copz1, Pttg1ip, Atp1b1, Hmga2, Slc17a5

Gene list: Meloxicam-33 mg/kg in Corn Oil-Rat-Kidney-1d
